ioxaglic acid
Homo sapiens, DSigDB

Evidence: expression signature from Connectivity Map microarrays

Down in HL60 cells (12):
ANKRD12 EEF1D EEF1E1 ENO1 HSP90B1 MCL1 NUCKS1 PGK1 RAB2A SLC39A8 VDAC3 WSB1
